# MCF7 INO-1001 100NM 24H

Organism: Homo sapiens
Source: Enrichr library Sciplex Drug Perturbation Signatures 2025
Set type: genes differentially expressed after treatment with a drug or compound
Resource: https://jaspar.elixir.no/

Up-regulated or higher (499):
RANGAP1 RAB14 INTS3 NR2F2 RPL29 GPC6 METTL16 SURF4 CEP135 PMP22 EEA1 SPTSSB PSMD4 AURKA MCM3 ABHD17C CPA6 BAZ1B BCL2L2-PABPN1 WDFY3 PARK7 ESYT2 SH3BP5 ADIPOR2 FAU
DENND1B RAD21 ZMYM4 PACS1 ASAP2 TMEM150C LNX2 FGD4 TPD52 CAMSAP2 COL4A5 SULF2 ISG15 LRRC41 PRXL2A TBK1 THOC7 RAD23B PSMA4 MACROD2 KIAA0232 ELF2 MBNL3 CTNND2 CLASP1
CALM2 GRB14 CDK13 FN3KRP MIA3 CAPRIN1 SCARB1 KPNB1 RPAP2 ENOX2 PRNP TBC1D5 ATRX CLASP2 SPATS2 ZFP36L1 EMB NEMF LARS1 ZNF791 STC2 LYRM2 H2AZ2 EIF4B PLOD2
ATAD5 CREB1 ZFP36L2 EPHA7 ARID2 STK38 MBD5 ADARB1 PSD4 DDI2 THRB ROCK1 SEPTIN11 ZDHHC14 CMSS1 GATAD2B ULK1 AFTPH MYCBP2 NRG3 PHACTR2 GAN ARTN SSH2 VSIG10
LARP4 TGOLN2 WNK1 PALLD UGDH TMED4 NDUFAB1 SLC35E1 SENP5 DBT SCAI ESR1 GATAD2A DENND4C PRUNE1 GTF3A HMGCR ARB2A ADGRV1 EHBP1 TBC1D2B TRAF3 CADPS2 FGF12 PPTC7
PMEPA1 CHFR TYK2 CERS2 AUP1 HSPA8 TTL NDUFA10 AMBRA1 PPP1R13B ANK3 PRPF3 MSL2 PRKAR1A EIF3H BTBD7 DTNB SESTD1 MAML3 H2BC5 YME1L1 TUBA1B EPS8 DTD1 UBAP1
CKAP5 MAVS PKM SORT1 TLK1 IGSF1 STAT1 PRC1 BAZ2A LRRC8A CELSR2 NUCKS1 ORAI1 SAMD12 CADM1 PEAK1 CHD1 ERCC6L2 BPTF TENM3 RAD23A PLCB4 IP6K2 PERP ZBTB2
ATP5F1D IGFBP5 ZHX3 TCF25 PRKCA MAGI3 ITGB5 KTN1 CTDSPL2 NACC1 SF3B4 BCAS3 PAXBP1 UBL4A MYO9A WDR20 NDUFB10 PPT1 DLG1 POLG2 LRIG2 NSD1 LGALS12 SIPA1L1 NUP88
SPPL2A ATP11C EIF2AK1 CLPX EMSY MAZ DOCK4 SERBP1 FRMD5 TASOR2 MZT2B SEC23IP USP40 USP25 GATA3 SH3BGRL CYB561 SLMAP CSDE1 CCDC12 RABEP1 KMT2A BABAM2 TRIP12 ENOSF1
TMEM164 ACO2 HIPK1 KARS1 TSC22D2 NSMCE2 PARP9 JTB RHOA SLC12A2 CUEDC1 THSD4 GLCCI1 COL5A1 GNAS TAB2 AHDC1 TRAK1 SMC3 IMMP2L TMEM64 GRINA E2F6 XBP1 CCDC148
EHMT1 ISOC1 ADAR MAP4 ILF3 AGPAT3 ERC1 ZCCHC7 ARPC5 GNGT1 ADAMTS19 S100PBP PARD3B N4BP2L2 RTN3 BMPR1A PPP3CA VPS8 CPT1A BID ST3GAL2 DHCR7 PPDPF COPE PLXDC2
KRT10 YLPM1 PPP2R5C NUMB CENPB PDS5A LPP TET2 IRAK1 EIF3I PRKD2 PSMA7 FAM241A TMEM205 ZBTB7A MZT2A KHDC4 LRBA HS6ST3 SREK1IP1 PDE6D BICDL1 VCP BSG ATXN7
BRD4 CXXC5 GPATCH2 MYO5C KPNA2 ASTN2 DHX37 EXOC6B NPLOC4 VTI1A UBE2H KIAA0319L CS ARL15 STARD10 AUTS2 NUFIP2 USP34 IARS1 HSPA5 SEPHS1 RBMS1 ASH1L INTS1 AHCTF1
PHGDH TPX2 CHD6 SNX4 GOLGA3 PCNX1 DIP2A ENPP1 DOCK1 RIC1 SND1 BRCA2 TANC2 HYOU1 WWOX CHLSN IREB2 PLCXD3 HCFC1 IFI6 LARGE1 SFXN2 IDE PRR11 PREX1
TMEM65 TUBGCP5 TOP2A KRT19 NCAPG2 LARP1 BASP1 CERS6 EFCAB14 CRIM1 PSD3 RGS6 MYL6 CDC25B PPARG BIRC6 TSC2 MYSM1 TRIM56 HNRNPD ZNF800 PRKCH MB21D2 NCAM2 DFFA
ST6GALNAC2 CFAP161 FHIP1A RABGAP1 SLC19A2 TPR ARRDC1 ADNP SELENOF CELF1 TIAM1 RAPH1 CAPN8 SLC24A3 NUP210L MSI2 PTPN12 ARL6IP6 RBM6 FOXK2 SYNE2 TTC3 ZDHHC20 MRPL40 LDLRAD4
SMYD3 PHTF2 GDNF RHOBTB3 SRSF3 GCLC TRIP4 GOLGA4 FIGN SATB2 SUMF1 GTF2I SIKE1 MAN1A2 ORAI2 SMAD3 NIPBL GPD2 MED13 KRT18 CCND1 ITCH CBX3 PAXIP1 PTBP2
POLE SUPT20H RSL1D1 EIF4G1 DEK CDT1 S100A11 KRT8 CEMIP2 GNB1 SLC31A1 AAK1 ATP6V0D1 PRP4K DCPH1 DNMBP HDGF UBE2I RC3H1 TMEM184C PIK3C2A GSTM3 ZNF75D FBXL20 PPM1D
HNRNPA2B1 EPB41L1 ARHGAP21 NT5C2 TKT MALRD1 PDSS2 PTPN4 ANKRD28 TUBD1 UBE3D COBL EIF2AK2 TBC1D1 NUP153 BAZ1A H2AZ1 HLA-B GAPVD1 KLHL36 CARM1 DCBLD2 DOP1B PHF3 NR6A1
IFI27 LRRFIP1 TRPC4AP SDHB XIAP PPP4R3B PEBP1 ARIH1 MED15 PPP1R12A CNKSR3 MAP3K3 DDB2 PATJ TBX2 HBS1L CALCR HSP90AA1 WWC2 PTPN13 PTPRK TENT2 ATG7 TRERF1

Down-regulated or lower (500):
AARS1, ABCA12, ABCA2, ABR, ACSL3, ACTG1, ACTN4, ADCY1, ADGRG6, AGAP1, AKAP8L, ANAPC5, ANGEL1, ANKRD23, ANKRD26, ANO10, ANXA4, AP3B1, APBB2, APPBP2, AREG, ARFGEF3, ARID1B, ARID4A, ARSG,
ASCC1, ASCC3, ASL, ATAD2, ATP13A3, ATP1A4, ATP5MC1, ATP6V1A, ATP8B1, ATXN1, ATXN7L1, BAG1, BAG3, BCAS4, BCL2, BMP7, BRIP1, CA12, CALR, CANX, CCDC138, CCDC14, CCDC170, CCNK, CCT5,
CD59, CD81, CDC42SE2, CDK17, CDK19, CDK4, CDK6, CDKL1, CELSR1, CERT1, CFAP44, CHD3, CHD4, CHSY1, CHURC1, CLDN3, CLIC4, CLINT1, CLSTN2, CLU, CMIP, CNNM4, COL12A1, COL18A1, COP1,
COX6C, CREB3L2, CRY1, CRYBG1, CSNK1A1, CTBP2, CTDNEP1, CTSD, CUX1, CYRIB, DAAM1, DAGLB, DDHD1, DDR1, DDX6, DGKH, DHDDS, DNAJC1, DNM2, DPY19L4, DSCAM, DTNA, EDF1, EEF2, EEIG1,
EEIG2, EIF2S1, EIF3B, ELOF1, ELP2, EMCN, EMP2, ENTPD5, EPHB4, EPN2, EPRS1, ERGIC1, ESRP1, EVI5, EVL, EXOC4, EZH2, FAM168B, FAM174B, FBXO11, FBXW11, FBXW8, FGF13, FKTN, FLNA,
FNBP1L, FOCAD, FOXP1, FXYD3, FZR1, GANAB, GAPDH, GEN1, GFOD1, GFPT1, GFRA1, GNA12, GNA14, GNAQ, GNPDA1, GOLGA1, GOLPH3L, GORASP2, GPBP1, GREB1, GRHL2, GSE1, GSK3B, GTF2IRD1, H1-10,
H3-3B, HACD3, HDAC4, HECTD1, HECTD4, HIF1A, HIP1, HLCS, HMCN1, HNRNPC, HOOK2, HPCAL1, HS3ST3A1, HSP90B1, HUWE1, IFITM3, IGF1R, IGF2R, INPP4B, INTS6L, IQGAP1, IRS1, ITGA2, ITGB1, ITGB4,
ITPK1, IVD, JARID2, JUP, KAT6B, KATNIP, KCNK6, KIAA1671, KMT2C, KNTC1, KRT80, KRTAP11-1, LAMA5, LANCL2, LARP4B, LDLR, LIN7A, LLGL2, LMAN2, LRP1B, LRRFIP2, MACC1, MACROD1, MAGT1, MAP4K4,
MARK3, MBOAT7, MBTD1, MCU, MDGA2, MDN1, MECP2, MED13L, METTL15, METTL2A, MFGE8, MGMT, MGRN1, MINDY2, MINDY3, MLEC, MPG, MPP7, MPRIP, MREG, MROH1, MRPL13, MTOR, MTPN, MTREX,
MTSS1, MYADM, MYH14, MYH9, MYL12A, MYO5B, MYO6, MYOF, NAALADL2, NAP1L4, NCAPD2, NCKAP5, NCOA1, NCOA2, NCOA3, NCOR1, NCOR2, NDUFS1, NECAB1, NECTIN2, NHP2, NHSL1, NIBAN2, NOL11, NOTCH3,
NPAS3, NPDC1, NPEPPS, NPM1, NPNT, NR3C1, NSA2, NUP62, NVL, NXN, OGA, ORC3, OSBPL10, OSBPL1A, PAFAH1B1, PARD3, PARD6B, PAWR, PBX1, PCDH7, PCED1B, PCSK6, PCYOX1, PDZRN3, PHF2,
PIEZO1, PIGL, PIK3CB, PIP4K2A, PITPNC1, PKN2, PKP4, PLEC, POLK, POLR1A, PPIB, PPP2R5E, PRAG1, PRKAR1B, PRKCSH, PRKCZ, PRKDC, PRKRIP1, PRRC2B, PSMD12, PSPC1, PTBP3, PTGES3, PTK2, PTPN2,
PTPRG, PXDN, RAB10, RAB11FIP1, RAB31, RAB3GAP2, RAB7A, RABL6, RACK1, RAI1, RANBP17, RARA, RASA2, RBFOX2, RBM39, RBM47, RBPMS, RECQL, RHEB, RHPN2, RILPL1, RIPK2, RNASE1, RNASE3, RNF115,
RNF13, RNF4, ROCK2, RPL12, RPL13A, RPL14, RPL15, RPL23A, RPL28, RPL30, RPL35, RPL36, RPL37A, RPL39, RPLP0, RPLP1, RPLP2, RPN2, RPRD1B, RPRD2, RPS11, RPS12, RPS13, RPS14, RPS15,
RPS16, RPS17, RPS18, RPS19, RPS2, RPS27A, RPS29, RPS3, RPS4X, RPS5, RPS6, RPS6KA5, RPS7, RPS8, RPS9, RREB1, RRP1B, RSRP1, RTF2, RTN4RL1, RUFY2, RUNX1, RYBP, SACK1H, SCRIB,
SEC16A, SEC31A, SECISBP2, SEMA3B, SENP6, SEPTIN6, SERINC3, SGCG, SHANK2, SHISA5, SHMT1, SIDT1, SIL1, SIPA1L3, SKA2, SLC19A1, SLC1A5, SLC20A2, SLC25A2, SLC29A2, SLC2A10, SLC35B1, SLC7A1, SLC7A2, SLC9A8,
SLCO3A1, SMARCA4, SMARCC1, SMIM14, SNX8, SPATA7, SPIDR, SPRED2, SPTAN1, SQSTM1, SRBD1, SRGAP1, SRGAP2, SS18L1, SSBP2, ST3GAL3, ST8SIA6, STRBP, SUPT16H, SYT1, SYTL2, TAF4, TAMM41, TAPBP, TARS3,
TATDN1, TBC1D9, TBL1XR1, TCF7L2, TEX2, TFF1, TFF3, TGFB1, TIAL1, TM7SF2, TMED10, TMEM120B, TMEM135, TMEM178B, TMOD3, TNPO1, TNPO2, TNPO3, TOGARAM1, TOR1B, TPI1, TPM4, TPT1, TRIM33, TRIM37,
TRIP11, TRIQK, TRPS1, TSC22D1, TSEN2, TSTD1, TTC28, TTC39B, TUFM, TXN2, TYW1B, UACA, UBA1, UBA2, UBAC2, UBAP2, UBE2E2, UBE2Q2, UBE3C, UGCG, UNK, UTRN, VAMP8, VAV3, VCL,
VMP1, VPS72, WAC, WAPL, WDR1, WDR43, WDR59, WEE1, WSB1, XPO4, XYLT2, YWHAE, YWHAZ, ZBTB1, ZBTB43, ZC3H13, ZFC3H1, ZFHX3, ZKSCAN1, ZMYM2, ZMYM5, ZMYND8, ZNF217, ZNF33B, ZNRF3
